Set: CPC014 VCAP 24H-BRD-A52193669-10.0
Species: Homo sapiens
Database: Enrichr library LINCS L1000 Chem Pert
Set type: genes differentially expressed after treatment with a drug or compound
Resource: https://clue.io/

Up-regulated or higher (92):
A1CF, AASS, ABCD3, ADAP2, ADH5, AMDHD2, AMZ2, ANKRA2, ANKRD10, ANKRD36BP2, ANO1, APOE, APOOL, ARHGAP28, ARHGAP33, ARHGAP35, ARID1A, ARID5B, ARL4C, ARL6IP1, ART1, ATG4B, ATN1, ATP2B3, ATP5MJ,
AURKA, BRMS1, BSPRY, BTN2A2, C5, CA12, CACNA1D, CACNA1I, CALM3, CARMIL1, CCL25, CD44, CDC40, CDKN1C, CEACAM1, CENPC, CEP104, CHD8, CLCNKB, CNTN1, COPS3, DGCR11, DHRS7, DICER1, DTL,
DVL1, EED, ELAC2, EML3, EN1, FAM149B1, FGF5, FOXC2, GNL2, HEMK1, HIGD1B, HNF4G, HOMER2, HSP90B1, HSPH1, IGFBP1, JPT2, LAP3, MELK, NABP1, NOTCH1, NREP, OLFML2B, OR10H2, P4HTM,
PHGDH, PLSCR3, POLD4, PTK2B, RAD51C, RHOV, SUV39H1, SYK, TAF4, TCP10L3, UBE3B, UBQLN2, UTP14A, ZC3H7B, ZNF10, ZNF586, ZPBP

Down-regulated or lower (35):
- ALDH9A1 (aldehyde dehydrogenase 9 family member A1)
- ALDOA (aldolase, fructose-bisphosphate A)
- ALPL (alkaline phosphatase, biomineralization associated)
- APOA1 (apolipoprotein A1)
- ASAP2 (ArfGAP with SH3 domain, ankyrin repeat and PH domain 2)
- ATF6 (activating transcription factor 6)
- AURKA (aurora kinase A)
- BICD2 (BICD cargo adaptor 2)
- CAD (carbamoyl-phosphate synthetase 2, aspartate transcarbamylase, and dihydroorotase)
- CD86 (CD86 molecule)
- CDC42 (cell division cycle 42)
- CLEC1B (C-type lectin domain family 1 member B)
- COPB2 (coat protein complex I subunit beta 2)
- CPA2 (carboxypeptidase A2)
- CREB1 (cAMP responsive element binding protein 1)
- FAM162A (family with sequence similarity 162 member A)
- GART (phosphoribosylglycinamide formyltransferase, phosphoribosylglycinamide synthetase, phosphoribosylaminoimidazole synthetase)
- GPER1 (G protein-coupled estrogen receptor 1)
- HNRNPH2 (heterogeneous nuclear ribonucleoprotein H2)
- IGFALS (insulin like growth factor binding protein acid labile subunit)
- ING1 (inhibitor of growth family member 1)
- ITCH (itchy E3 ubiquitin protein ligase)
- KCNK7 (potassium two pore domain channel subfamily K member 7)
- LSR (lipolysis stimulated lipoprotein receptor)
- NALF2 (NALCN channel auxiliary factor 2)
- NGRN (neugrin, neurite outgrowth associated)
- OAZ2 (ornithine decarboxylase antizyme 2)
- PGRMC1 (progesterone receptor membrane component 1)
- RAI14 (retinoic acid induced 14)
- SEC61A2 (SEC61 translocon subunit alpha 2)
- SKIC8 (SKI8 subunit of superkiller complex)
- SMNDC1 (survival motor neuron domain containing 1)
- SNTB2 (syntrophin beta 2)
- TCF12 (transcription factor 12)
- YRDC (yrdC N6-threonylcarbamoyltransferase domain containing)
